Set: CRCGN013_HEPG2_24H:H15
Species: Homo sapiens
Database: Harmonizome dataset Carcinogenome Chemical Perturbation Carcinogenicity Signatures
Description: nifedipine 10.0 um perturbation at 24 h in HEPG2 (Carcinogenome)
Set type: small molecule perturbation
Association: gene-small molecule perturbation associations by differential expression of gene following small molecule perturbation
Measurement: gene expression by L1000 assay

Increased expression (1000):
NOTCH1 E2F2 LOXL1 EPHB2 LCN2 DYRK3 MYLK CXCL2 HERC6 PPP1R13B MYBL2 CARMIL1 ABCC5 CHMP6 MAMLD1 EDN1 ETS1 MLLT11 HLA-DMA LPAR2 KLHL21 GATA3 SNAP25 RELB GNAI1
INTS3 CCDC92 MOK NOL3 LAGE3 FOXH1 VAV3 SSBP2 OXCT1 EGF RPL39L BACE2 FPGS STK10 GRWD1 CER1 POLR2I GMIP PARP1 STIMATE NR1H2 LYN DNMT3A DNAJC15 GAN
ZNF589 KCNH4 APOBEC3F REG1B CCL1 CACNA1B INSIG1 COL9A1 JADE2 ADRB2 ARHGAP4 TBL1Y IGHMBP2 TSPYL5 INPP4B CBR1 KCNAB3 OLAH KDM5A MINAR1 FSCN2 CHODL BZW2 TREX2 FZD7
REG1A CCNF LOC122526780 BTK HERC3 BBS7 LHX5 GPT HDGFL3 ADGRE5 MMP17 SLC66A3 SSX5 TREH LOC107985101 NKX2-5 NR3C1 PFKL TIAM1 PCDHB1 ABCG4 HCN4 COLQ RXYLT1 NFKBIE
CASR MID2 CYCS OVOL3 GDAP2 GUCA1B GSTZ1 IFT54 CRX MAP3K10 SNX7 CHST8 ANKS1B NEUROG3 DHDDS CDX4 FAM76A WDR62 SYNE2 KIAA0319 RPP38 TRAIP CPLANE2 NMUR1 AMDHD2
PRDM1 IL13 HLA-DRA TNFRSF1B TRAM2 DCHS2 CEND1 EAPP CT55 AIRE ERBB4 ZBTB3 ANO10 LCOR CYP1B1 NDNF CHRNB4 OR1E2 BAD POU3F3 WNT2B ZEB2 HROB GPR45 PDE6B
ADPRH MRLN VCX3A SLC16A4 IKZF1 PLS1 FN3K MAST2 FAT4 TCP11L1 TRPV5 MUC13 RSPH6A WNT7B ADM2 H4C7 CCDC82 TRPA1 NUDT11 SLC6A7 FOXD3 CALCB ABHD6 HUS1 GPR173
UNC119B SLC6A12 PRDM5 HS3ST3B1 ZNF492 FOXC2 BMP6 OCM2 PCDHGA11 GNG13 RASSF9 RECQL4 EMSY TAF1 GPR132 KCNA3 KCNC3 REG3A KCNA10 SLC16A8 CCDC134 FGD6 POM121L2 PRSS2 IL5
RFX1 FGF8 TTLL7 S1PR2 PTCH2 ZNF180 TEX28 ZFP91 ADRB3 FER HEBP1 LFNG TLR1 MYH13 PROP1 NPHP4 TAS2R8 PDE7B ADRA1D TBCEL CELA2B OR7A17 PFKFB4 SEC22A CCL2
WNT3 GABRR2 CHRNA6 ZFR2 UTF1 CLDN14 ZNF221 CRISP2 NSD1 CASP10 SLC9A3 NPY4R2 LGR4 ARMCX1 COPZ2 PHF14 KIF26B PNKP TULP1 ALPL HLA-DRB4 ZNF225 LSR FGF23 PHAF1
VIPR2 PYCR3 EVC GPR75 L1TD1 DEFB126 MC3R IFT81 LYRM1 VWA7 CCNK SHH RASL12 PSMC3IP VENTX LOC124900193 CXCL3 PIK3R5 GSTA3 AFF4 PPEF2 RNF186 MAGEB3 ZNF226 NEU3
CNTNAP3B PRKCE DRD2 BCL2L10 SSX3 NANOS2 NPPB EFNB2 IDE KCNQ4 DRP2 KCNE4 LBX1 KIF25 IRX5 KCND1 DGKQ SGMS1 RPGRIP1L PLA2G2A RASSF8 B3GALT5 POLD3 GNRH1 KIF3A
DDX51 BSCL2 GPR25 MAGEB1 PRDM11 ALX4 DEPDC5 IL3RA LINS1 AMELY ADAMTS7 CENPI PPP3R1 ERCC6 MUC3B GSTA4 ATF7 GFPT2 TAS2R13 PRR15L IL2RA ATP7A SPATA31A3 ARHGAP28 GJA3
KIAA1614 DCUN1D4 FKRP KCTD9 RIOX1 RXFP3 NRG1 SPATA17 PHEX IFT56 SYTL2 NFATC1 HOXC5 AGPAT4 CDH20 SPATA6 COL7A1 DOCK10 RUNX1 DNASE1L2 GNA14 GPC5 HCN2 VSIG10 MFNG
CD180 SQOR TLR6 DUSP28 HTN3 BBS9 ZNF254 DOK3 VGLL4 CEP97 PRKAG2 DTNB NFE2L2 CRYBA2 OR1D4 MED31 ZNF35 MTM1 GRK1 ABL2 CCIN PTPN6 SLC22A2 DPPA4 PHF13
DLK2 PLPPR4 KCNE1 NGF PPP4R4 SAXO6 GNAT3 SSX2 LRRC49 OGFRL1 HEYL PKDREJ MMP3 GUCA1ANB-GUCA1A CAPN1 OSBP2 NLRP2 HYDIN PTP4A3 GABRG3 KRT12 MYH15 EMX1 SCG2 PCNT
CRHR2 TMEM212 PRRG2 TCTN2 EGR4 AGAP2 BRS3 ALK KANSL1L GABRB3 ZNF835 TRO DDX60 TMEM47 PLEKHA8 AP4M1 OR3A1 BTN1A1 GUCY2F TNFRSF11A PPARG FBXO40 ABO GPR39 PCDHGA10
PWP2 COL4A1 IL26 PHTF1 VSX1 MTNR1B GRIN2D SLC26A1 CCDC40 CILK1 CRYGA GPR31 COL14A1 HOXB8 IQSEC2 TSPO2 CNTN5 NMBR CHRNA4 KCNV2 CMKLR1 SIPA1 SCD5 CHRND LMCD1
PRDM16 RRS1 DRD4 SCRT1 CEP104 PALS2 CASP5 SSTR1 CBARP PELI2 SLC27A3 FAM163A SGCB NACAD TTBK2 COL5A3 PPP1R37 ABCB6 NCR1 OR1D2 PAX7 UST MYL7 OMP VRTN
CCNP OR7E24 COQ8B PRRG3 SKI TFDP3 AGRP IKZF4 OTULINL KIAA0513 DNAL4 PIAS1 MFSD6 NRBF2 JPH2 WDR25 FOXE3 HOXD3 TEC ARHGEF16 POMT2 MPIG6B CHL1 CHEK2 RASAL2
BLZF1 ZNF816 PRLH SOD1 HCFC2 BCOR NPBWR2 CNTLN POU3F4 NR3C2 DACT1 HTR3A OSBPL7 HR GPR162 ADAM30 SERPINI2 TACR2 CAPN5 ANGPT1 ZNF45 PKNOX1 SEC22B ITGB8 SPRED2
FOXD2 CYTH3 DAPK1 SPIN2A ZNF771 ZSCAN2 STAC HFE MACO1 ATXN3 S1PR5 CALCR KCNK10 DDX6 CASS4 TSSK1B ZNF528 GP5 NECAB2 OR3A3 CDC42SE1 EDIL3 PDCD1 EFHC2 IL22
CENPO IAPP TRPM3 ODAD2 AQP6 NOX3 ATG10 SLC5A7 ARHGAP24 RPP25 SPTBN4 CAMK4 EPHA3 LOC102723996 SYTL3 NPFF IRF5 LGI2 AIPL1 TRPM2 UNC5C MMP2 GRB10 TRIP11 ATP13A2
CYP2R1 SLC18A1 VASH2 AANAT ZBTB25 PTBP3 RCN3 TCEAL2 UBE2W OR52A1 OR10J1 NAP1L3 IQSEC3 MLH3 SLC4A7 POU4F2 SLC13A2 PAX4 BRWD1 SLC13A4 MSH6 OR10H3 PRICKLE3 NYX MARCHF2
TAF13 CDC42EP3 DGKI CRHBP HNF4G PLA2G5 RUSC2 REEP2 POU2F2 XCR1 LILRB1 FUT5 P2RX2 TEP1 WNT8B RGS17 SPATA7 OBSCN KCNK13 INO80D GRIN2B NTRK3 GON4L OPN1SW PARP11
SLC14A2 CABP5 TBC1D10C ABCB11 HTR1A ACHE ADO RUNX2 PAPPA2 ZKSCAN5 IL36A MTNR1A CNTFR IL24 ZNF385D IL9R PRH1-TAS2R14 SLC9A5 AQP2 SLC28A1 HOXA1 ZNF442 CIITA ST8SIA2 GPR37L1
ASCL2 DRD5 MAP3K14 MATN1 CCN4 TCEANC2 MAST3 MST1R KBTBD4 IL17F CTSO IL11 P2RX1 PRDM10 ARRB1 KLF2 IRAK3 SMR3A COL11A1 AGR2 GAL3ST4 PAFAH1B2 INSL6 PRSS3 LRRN3
SLC16A10 CACNA1A KCNAB1 CNPY3-GNMT MAGEC2 SLC22A14 KRT3 SLC6A13 PPIAL4H FFAR3 PCDHB8 MATCAP2 VAV1 RASA4B ADGB LATS1 IFNW1 ROS1 SLC17A1 PPP4R3B PRR5L CNGB1 PAX1 VASP CACNA1F
LHCGR ZNF557 PMFBP1 NEK11 WRNIP1 CHRNE ZNF280D ZNF215 DNAAF11 CALB1 RAX NECTIN1 UNC13A SV2C LOC124904395 GHSR PIM2 MGAM CEP131 ACSL6 STAM2 HLA-DRB3 SOX1 KLF12 ZNF660-ZNF197
USH1C LGSN OR5I1 OR2F2 AJAP1 FRMPD1 SIM1 ONECUT1 HPSE KLF8 EVX1 IFNA6 TRPC4 FAAP24 FABP6 SIGLEC9 PTGER2 GALR2 CIBAR1 ASPA LOC124908558 TMEM143 TPSG1 ANGPT4 RAPGEF1
SEPTIN5 PLCH2 ZNF423 GOLGA6B FAM53B GNRH2 SPINT4 PRSS16 NXPE3 NRDE2 APOL5 HOXD12 FBXW10B CCR8 ATP12A CAPN11 GNAT2 ZNF174 SCN7A EXTL1 LGALS13 CTSE EBF2 PTPN21 HMHB1
THAP3 THRA TTC12 IRGC ACE2 PRKACG TBX4 LOC124903372 EYA3 TCN2 NHLRC1 LILRA5 ANKRD7 AMELX NEUROG2 SCN8A TRPS1 ZNF208 DNMT3L ARHGAP26 CDX1 PIK3C2G ABCA4 CACNA1H KCNQ3
ADAM11 ATXN7L1 TEX12 SMTN PCDHA2 LRAT OPN1MW3 EPN2 IL9 EDDM3A MAP9 CPPED1 VGLL3 VPS50 GPX5 MYO19 ADORA3 SLC7A7 CCT8L2 RBPJL OR2J2 KCNK12 ZNF157 FOXB1 TBXAS1
CYP1A2 KMT2D GPATCH1 SLFN12 CPLX2 GUCY2D CDKL5 MMP1 PLEC TAS2R4 TP53AIP1 RSF1 CEP41 HOXC4 NUDT18 KRT35 SH3TC2 TANC2 FZD8 DRD3 CHRNA9 STEEP1 ZNF614 CRLF2 SNX16
KRTAP2-3 INPP4A WDR4 LZTS1 BCL3 PAGE1 HAND1 IKZF2 GEMIN7 TAC4 FAM246A ZFPM1 ETV2 PAX3 GABRR1 PINK1 PAPOLB GCGR BRF1 CA6 ZNF764 SLC49A3 GDF11 BMP5 DNAJB4
FGD2 FRK TRHR DBH IKZF3 CTAGE1 PPFIA2 SYNGR4 KCNH1 IL10 MEOX2 GPR12 WNT5B CRYBA4 ARSL ZNF322 ADAM7 AKAP4 PPP1R2C PEX16 SEMA6A NEURL1 USP19 SYNJ1 OPRM1
TEX11 PNMA8A DAGLA HEPH TXNRD1 GPATCH2L GNAL PDK4 NKX2-8 GNAT1 IRF4 GP6 CHRNB2 KCNN3 GPR50 ACOXL DRC9 FHL5 DPF3 FAM204A P2RY4 CCDC121 NCOA2 CTRB2 ZIC4
NTN3 HTATIP2 HHIPL2 PIWIL1 STUB1 SRC ASH1L S100A5 TOPORS B9D1 SSTR4 SIRT4 HNRNPUL2 COL21A1 UPK1A TRMT9B PTPRN2 ADAM18 ZNF222 PTGER4 JAK3 NRP2 KCNJ16 RGL4 CHD3
AKAP5 BBOX1 EPHA4 GALNT8 APLP1 OR1A2 VPS28 SP4 MFAP3L SLC25A30 CFAP44 FOLR3 GTF2A1 SHCBP1L SLC22A3 NTRK1 RAPSN HOXA2 FBXO24 TENM1 IL12A OR10C1 TNFRSF8 DBF4B DIAPH3
TUBA8 CCDC33 RAD54B SLC25A16 PTBP2 AMHR2 SSX4B COL11A2 CYB561 ZNF654 LMTK1 JRKL CNTN2 SGCA CPT1A PSPN GBX1 THBS4 TOP3A APBA1 PAX9 KRTAP5-3 FOS PNLIPRP1 DCAKD

Decreased expression (407):
DHRS7 MRPS2 CDKN1B TRIB3 SLC25A13 PCNA LAP3 TARBP1 GTPBP8 DNAJA3 SLC7A5 PKIG ITFG1 CCNB2 ZDHHC6 PPP2R3C PTPRK PPP2R5E PCCB SLC35F2 RPIA KDM3A LDHD CNDP2 HSPB1
CDPF1 CRYZ GDF15 CCDC86 GNAS STK25 DSG2 TSPAN4 TSEN2 HACD3 SUV39H1 ABL1 SACM1L MZT2A YME1L1 C2CD5 HSD17B11 DERA CDC20 CCT4 CHMP4B COG4 TNIP1 TOPBP1 FAM3C
GNA11 CRTAP C5 MZT2B NAGPA HERPUD1 TWF2 PTCD3 TM9SF3 PCBD1 WDR82 BLMH DUSP11 TIMM9 NLRP2B ITGB1BP1 TLCD3A UQCC1 REEP5 TMEM50A HMG20B UNC50 HSPE1 TOR1A LPGAT1
MAP2K1 CIAO2B PSMF1 TES TCFL5 HEATR1 ADAM9 RPS5 SUPV3L1 DUSP6 NISCH RFC2 ASCC3 ZMIZ1 SPG7 DPM1 TM9SF2 TM9SF4 AMOTL2 LSM6 RHEB MRPL35 GSTM2 SLC4A2 MVP
MAPK13 CTNND1 A2M KRT18 MYDGF TOMM34 VPS4B SMYD2 MED28 RPL29 FSTL1 RCC1L PRKCD UCK2 FDFT1 SUSD6 APMAP MANF IARS2 CCNC TRAP1 PEX11A NFS1 H2AC25 PSMD10
NIPSNAP1 RRP12 RPP30 NRIP1 AHSG ZBED2 CTSA SEH1L ATRAID SNRPC PCID2 LAPTM4A FHL2 INHBE DEK MCFD2 TMEM87A MTIF2 PSMG2 SPCS1 SCAND1 MAVS SEC11A DARS1 PTK7
EIF2D UGDH RAB7A METTL9 PFDN2 IDH3B MRPS22 RPL36 PTPRA MRPS33 PAEP RRAGC CHEK1 LRRC40 CNIH4 LOC127933115 SAC3D1 ERLIN1 PCGF1 ETHE1 STAU1 RAI1 PSMB8 WDR12 MTARC1
MTX2 MRPL12 NENF MRPS18B CCND3 SCML1 HS2ST1 ETFA MINPP1 FOXO4 NDUFS2 RPS27L PPP1R26 IDO1 POGLUT1 ITPA GOLGA8A SEC24B DDX47 PABPC4 GINS1 NDUFA10 FOSL1 C1QB RAB38
SGTA MCM6 NES NONO SLC19A2 FASTKD3 MAP3K4 FDXR GMCL1 GBE1 SENP6 PHB2 LYRM4 CETN3 MRPL3 RBCK1 PRKCQ SLC25A36 ENTR1 APOB SLC2A10 SEC23B PSMG1 SMG8 TXLNA
CUL1 THYN1 NUP37 MRPL46 REPIN1 NOL11 HSD17B10 CASP7 PSMA3 TIMCC TSPAN3 CLUH FAM216A MRPL23 CNOT7 ESF1 TOP2A CASC3 HADHB BTBD3 M6PR GRPEL1 PDIA6 CAMK2N1 SNRPB
ISCU GSAP GRB7 ANAPC1 BUB1B CD151 TMEM131 TM2D1 THOP1 TXNDC5 TMEM230 JUN STAP2 MTHFD1 FERMT1 SSR1 REV3L WDR18 ZCCHC8 LRRC47 EIF4H KRT17 LUC7L2 PRSS21 MMADHC
CHMP5 FIS1 PRNP CES2 PHKB TMEM45A PLEKHB2 NUP54 MED24 FUT1 SNX3 HLA-C LOC124907782 MTO1 PPA1 WDR74 ERAL1 TEX2 TMX1 SCCPDH TCTN1 CDC34 WASHC5 MT1G SULT2A1
EXD2 RPL10A C1QA PUM3 LRRC8D TXN2 GNG12 HDAC4 CUEDC2 CASP3 GUSB PAM16 SPRY4 SOAT1 NIT2 C1GALT1C1 WARS1 GLOD4 CTSH RHCG CERS2 RAP1GAP IER5 PECR BNIP3L
MARCKSL1 PLIN2 PPIB FNDC3B DOLPP1 CTSG METTL25B ZNF512B TNFAIP3 NARS1 HACD2 KRT23 CD55 SPG11 EIF2S1 DRAP1 DHX40 TTK CD58 FKBP1C TOMM70 EMC8 CBFB NCSTN EXOSC8
BABAM1 COMMD9 METTL17 EIF3CL SAE1 EMC7 LGALS3BP HLA-B SLCO2A1 PSMD3 UBE3C CCT7 ARF4 YBX3 ANGPTL8 CRNKL1 DHCR24 APOH DUS1L MPHOSPH6 UCHL3 LRPPRC HBG1 DHX15 USP14
KIZ CD3D NFU1 TBC1D4 MCUB ACTMAP HSP90B1 FLOT1 MRPL24 POLR2H IGFBP1 S100A7 IFRD1 NUPR1 STOML2 DCAF6 MPZL1 NDUFB5 CCNA2 CLDND1 CCT5 ENTPD6 ATP6V1F KANSL1 SHMT2
NME2 OXA1L MT2A GNL3 PTPN12 PRKAR1A ATP9A
